Organism: Rattus norvegicus
Source: Enrichr library DrugMatrix
Set type: genes differentially expressed in rat or human cells and tissues after a compound
Resource: https://ntp.niehs.nih.gov/drugmatrix/

Up-regulated or higher (304):
Psmb3, Arhgdib, Vim, Coxfa4l3, Sptbn1, Lgals3, Rps11, Tmem256, S100a4, Son, Id1, Cebpd, Rab27a, Psmd13, Bnip2, LOC366772, Ccdc126, Cotl1, Cog2, Polr2g, Gda, Tacr1, HIAT1, Vps72, Ppp1ca,
Cpne3, Ikzf5, Anxa1, Wdr1, Mgst1, Ptprj, Cib1, Tardbp, Hp, Rbm17, Lyl1, Sirt7, Pdlim1, Rab11a, Nkg7, Rnaset2, Slc16a3, Ubl3, Churc1, Fancd2, Ncln, Ppa1, Rexo2, Msrb1, Commd8,
Popdc2, Klf4, Smap2, Glul, Ndufa3, Fkbp11, Psme2, Adam15, Glod5, Ehd1, Lamp1, Adora3, Sptlc1, Psmc1, Shisa5, Ctdsp1, Tmem43, Tmed9, Hypk, Usf2, Park7, Aif1, Tmed7, Txnip, Cdc50a,
Rpia, LOC120101643, Eif3h, Ethe1, Akap17a, Atp6ap2, Sema6b, Emc2, Gmfg, Fen1, Lamtor2, Tsen34, Lypla2, Sdhb, Racgap1, Cd2bp2, Hspa5, Atp6v0b, Arap1, Zfand6, Gbe1, Wbp1l, S100a9, Gstp1, Lsm5,
Git2, Rpl6, Macroh2a1, Sumo3, Sod2, Atp6v1a, Hexa, Sert1, Diaph1, Rps15, Flna, Stat3, Tmem50a, Trappc2l, Cox5a, Cops4, Fuca1, Luc7l2, Tmod3, Sf3b2, Ece1, Atg16l1, Manf, Nomo1, Ptpn6,
Rab24, Ttn, Akr1a1, Mpnd, Cd37, Nsun2, Rpl35a, Ssr2, Pts, Tbc1d2b, Taldo1, Id2, Dgat2, Atp5f1c, Macir, Psmb10, Septin9, Snw1, Nup210, Nme2, Rps20, Zc3h7a, Capg, Rps3a, Cops9,
Fbl, Rps8, Ldhal1, Zdhhc16, Itm2c, Runx1, Ptpn18, Sdf2l1, Plbd1, Selenoh, Oas1k, Sh3bgrl3, Atp5f1a, Rab29, Vdac2, Tsc22d4, Ndufb7, Itpa, Phb2, Nudt3, Anapc11, Icam2, Txn1, Mfn2, Tyrobp,
Gnb1, Arl6ip5, Mif, Pmvk, Unc93b1, Kdelr1, Chmp5, Tomm22, Fmnl1, Rnf130, Cd14, Rassf5, Ceacam1, Acta2, Ogfrl1, Wdr83os, Usp3, Clta, Dennd4b, Pecr, Nup107, Limd2, Slc35b2, Hnrnpm, Ythdf1,
Samd9, Dync1li2, Ndufb11, Trim27, Psmb4, Skap2, Os9, Cox7a2l, C1qa, Ppp1r18, Psmc2, Ifngr1, Ttc13, Emc6, Hopx, Rhog, Tollip, B3GNT1, Etfb, Dnajc9, Stt3b, Anpep, Dnpep, Psmb9, Fcnb,
Nup93, Mrps12, Rbm8a, Lamtor4, Morc3, Vsir, Rnpep, Ndufa5, Sqor, Trappc13, Rpl32, Stk10, Eef1b2, Mvk, Tmem134, Cstb, Cic, Dhx38, Bst1, Cdipt, Ier2, Ccdc12, Cln6, Atp13a2, Cnn2,
Hbs1l, Lrg1, Arrb2, Pgam1, Col2a1, Msl2, Ldha, Glb1, Psmd2, Pik3cd, Trex1, Uqcrh, Prr13, Ggh, Tes, Hmga2, RT1-DMb, Lcn2, Tmem147, Pglyrp1, Tm9sf1, Ndufb8, Tagln2, Upp1, Atp5mc3,
Nap1l4, Anp32a, Srgn, Chst12, Jchain, Lcp1, Gusb, Dpp7, Acaa2, Fbxo9, Ywhah, Mta2, Pgk1, Cox17, Gpsm3, Arrdc1, Jak3, Triobp, Ltap1, Mrps33, Fam120a, Prmt2ip, Mrps23, Tor1aip1, F5,
Septin1, Chordc1, Laptm5, Rgs2

Down-regulated or lower (296):
Abcb10, Abi1, Acp5, Acyp1, Adprs, Akt2, Alad, Alas2, Alox15, Als2cl, Anapc2, Anp32e, Ap2m1, Apeh, Arf5, Asns, Atad2, Atosb, Atp1b3, Atp5mc2, Atp5pb, Bcas2, Bloc1s2, Bnip3l, Bola3,
Bpgm, Brd2, Bsdc1, Btg2, C17h6orf62-ps1, C1h11orf58, Ca2, Ccdc47, Ccl6, Ccna2, Ccng1, Ccni, Cd320, Cd36, Cd48, Cd53, Cd63, Cd74, Cdc25b, Cdc42, Cdk1, Cdkn2c, Cdr2, Cenpt, Cfl1,
Cks2, Cltc, Cmpk1, Cmpk2, Cmtm7, Cndp1, Col1a1, Copa, Copb2, Cox7b, Cpeb4, Creg1, Cs, Csrp1, Ctbp1, Ctsd, Ctsz, Cul3, Cxcl12, Cyb561a3, Cyb5a, Cycs, Dazap1, Ddx6, Degs1,
Dek, Dennd5a, Dhrs1, Dhrs11, Dlgap5, Dohh, Dstn, Dus1l, Dusp7, Dynll1, Eef1e1, Eef1g, Eif2s2, Eif4e2, Eif5, Emb, Fam111a, Farsb, Fech, Fhl1, Fn3k, Fnbp4, Fth1, Furin, Gadd45a,
Gata1, Gclc, Gclm, Gdi2, Ghdc, Gpnmb, Gspt1, Gss, Gsta2, Gypc, H2ax, H2az2, Hal, Hectd1, Hemgn, Hipk1, Hk1, Hmbs, Hmgb2, Hmox1, Hnrnpa1, Hnrnpf, Hp1bp3, Hprt1, Hspa8,
Ibsp, Idh3g, Ifit1, Ifrd2, Il2rg, Isca1, Katnbl1, Kcna2, Kcnn4, Kel, Khk, Kifc1, Pnp, Lars1, Lbr, Lgals3bp, Lig1, Lig4, LOC685548, Lrba, Lyz2, Maf1, Mcm4, Memo1, Mgat1,
Minpp1, Mki67, Mknk1, Mkrn1, Mmp14, Mob1a, Mpp1, Mpst, Mrps5, Mxd3, Myh9, Ndel1, Ndufb10, Nedd4, Nedd4l, Nlgn2, Nnt, Nop53, Npm1, Nptxr, Npy, Nudt21, Nxt1, Ola1, Orm1,
Osbpl9, Oxa1l, P4hb, Pabir1, Padi3, Papolb, Pcna, Phospho1, Pklr, Plcl2, Pld2, Plrg1, Pnrc2, Pole, Ppp1cb, Ppp1cc, Ppp1r9b, Ppp2r1b, Prc1, Prdx2, Prelid1, Prf1, Prg2, Prph, Prps1,
Psma1, Psmb7, Psmd5, Rab11b, Rack1, Rai14, Raly, Rb1, Rbm39, RBMXRT, Rec114, Resf1, RGD1561181, RGD1564906, Rgr, Rheb, Rhoc, Rmnd5a, Rnf10, Rpl10, Rpl10a, Rpl12, Rpl23, Rpl29, Rps17,
Rps19, Rpsa, Rraga, Rrm1, Rrp7a, Rsad2, RT1-Da, Sdcbp, Selenop, Sephs1, Septin5, Serf2, Serpina3m, Setd1a, Shmt2, Slc16a1, Slc25a3, Slc38a2, Slc48a1, Slc4a1, Slc6a18, Slc7a7, Slpi, Sltm, Slu7,
Smco4, Snrpel1, Snx3, Sod1, Sparc, Srsf11, Srsf5, Stmn1, Stmp1, Stradb, Supt16h, Tarbp2, Tfrc, Timm23, Tmcc2, Tmed2, Tmem14c, Tmpo, Top1, Tpm4, Tprg1l, Tpt1, Trak2, Tram1, Trim28,
Trir, Tspan8, Ttyh3, Tuba1b, Tubb4b, Tubb5, Ube2b, Ubl4a, Ubqln1, Ubqln4, Ucp2, Urah, Urod, Usp7, Vdac3, Wbp2, Wdr45, Xpo7, Ybx3, Ypel3, Ypel4

Gene set: Penciclovir-1200 mg/kg in Corn Oil-Rat-Bone marrow-3d
